# CPC014 MCF7 6H-s1170-10.0

Organism: Homo sapiens
Source: Enrichr library LINCS L1000 Chem Pert
Set type: genes differentially expressed after treatment with a drug or compound
Resource: https://clue.io/

Up-regulated or higher (35):
EI24, EBP, CARMIL1, PRKCI, ADH5, PSMB10, CCNA2, NCR3, ETV2, NBR1, CHRNA2, CUL5, ANXA2P1, CTDSP2, MELK, TLCD3A, SULT1E1, MEIS3P1, PNP, NOTCH1, PTK2B, ADCY3, MAP2K2, PKIG, ANXA2P2,
MT1G, SUGCT, AMELY, CLEC4A, CCT6A, CALU, MTMR7, CAPN10, RASGRF1, CCND2

Down-regulated or lower (31):
- AAGAB (alpha and gamma adaptin binding protein)
- ADM (adrenomedullin)
- AIP (AHR interacting HSP90 co-chaperone)
- AKR1B1 (aldo-keto reductase family 1 member B)
- BCL2 (BCL2 apoptosis regulator)
- CEP131 (centrosomal protein 131)
- DPP6 (dipeptidyl peptidase like 6)
- DSCC1 (DNA replication and sister chromatid cohesion 1)
- EED (embryonic ectoderm development)
- EGFL6 (EGF like domain multiple 6)
- EIF3H (eukaryotic translation initiation factor 3 subunit H)
- FGF5 (fibroblast growth factor 5)
- FKBP4 (FKBP prolyl isomerase 4)
- GABRQ (gamma-aminobutyric acid type A receptor subunit theta)
- GFRA2 (GDNF family receptor alpha 2)
- GIP (gastric inhibitory polypeptide)
- GRIA3 (glutamate ionotropic receptor AMPA type subunit 3)
- HS3ST1 (heparan sulfate-glucosamine 3-sulfotransferase 1)
- ICAM3 (intercellular adhesion molecule 3)
- LAMA3 (laminin subunit alpha 3)
- NALF2 (NALCN channel auxiliary factor 2)
- NOP14-AS1 (NOP14 antisense RNA 1)
- PRLH (prolactin releasing hormone)
- QTGAL (queuosine-tRNA galactosyltransferase)
- RFX5 (regulatory factor X5)
- RPS6KA1 (ribosomal protein S6 kinase A1)
- SH3BP5 (SH3 domain binding protein 5)
- TCERG1 (transcription elongation regulator 1)
- TEDC2 (tubulin epsilon and delta complex 2)
- VCAN (versican)
- ZMIZ1 (zinc finger MIZ-type containing 1)
